ABCF1 knockdown 96h A375
Homo sapiens, Enrichr library L1000 Kinase and GPCR Perturbations

Set type: genes differentially expressed after knockdown, knockout, mutation or overexpression of the named gene
Resource: https://clue.io/

Up-regulated or higher (300):
ABI2, ACOX3, ADAM22, ADAM5, ADAM7, ADAMTSL4, ADCYAP1R1, ADGRB3, ADGRV1, ADSS2, AFF2, AKAP5, AKIRIN2-AS1, AMOT, ANKRD40, ANKS1B, AP4E1, AP4S1, APC, APOBR, APOE, ASB4, ATXN7L1, AVPR1A, B3GALT1,
BCAT2, BRD7P3, BRSK2, BRWD1, BTN2A3P, BTNL2, BTRC, C5AR2, CABP5, CAPN11, CASS4, CBFA2T2, CCDC144A, CDKL5, CEP250, CFDP1, CHRNA6, CHRNB3, CLCC1, CRISP1, CROCCP3, CXCR1, CYLC1, CYSLTR1, CYTH4,
DAB1, DCC, DCLK2, DDR1-DT, DEFB126, DISC1, DNAH2, DPF3, EDDM3A, EDDM3B, EFR3B, ERC1, FAM13C, FAM76A, FBXO22, FCGR1A, FFAR3, FGF22, FGF23, FMO6P, FOXN3-AS2, GAB1, GABRG3, GAD2, GAPDH,
GATA2, GGA3, GJB4, GLUD2, GNL3LP1, GNRHR, GOLGA6A, GPATCH4, GPR45, GPR50, GPR75, GPX5, GRIA4, GUCA1B, HECW1, HERC2P3, HEXA-AS1, HFE, HOXC13, HOXD13, HTR1A, IBTK, IFNA14, IFNA16, IFNA2,
IFNA21, IFNA6, IFNA7, IL17A, IMPG2, INHBC, INPP5B, INVS, IQCE, KCNA4, KCNS1, KCNV2, KIAA0087, KIAA0509, KIAA1654, KIR2DL4, KIR2DS1, KIR2DS4, KIR3DX1, KRT38, KXD1, LAMA3, LAT2, LGALS13, LINC00260,
LINC00474, LINC00837, LOC100130331, LOC100131298, LOC441204, LOC51145, LOC57399, LOC730227, LRRC1, LRRC37BP1, LRRC75B, LYZL6, MAPK13, MC5R, MCF2, MCM3AP-AS1, METTL25B, MGAT4C, MKNK1, MLLT10, MMACHC, MTHFD2, MTRF1L, MUTYH, NCR1,
NDST4, NECAB2, NLRP3, NOP53, NOS1, NOX3, NPAP1, NPRL3, NPVF, NPY2R, NR2F6, NR6A1, NRDE2, NUDCD3, NUDT7, NUP160, NUP85, OPRM1, OR11A1, OR12D2, OR1A1, OR1D2, OR2B6, OR2F2, OR2J2,
OR6A2, P2RY1, PACC1, PAX4, PAX7, PCDHA5, PCDHGA1, PDE6C, PDS5A, PHAF1, PHLPP1, PLA2G2E, PLEKHA8P1, PMFBP1, PPEF2, PPFIA2, PPIA, PPP4R2, PPP4R4, PRDM9, PRLR, PRO2012, PRY, PSG11, PWAR5,
RAB40A, RAD52, RBMY2FP, RDH8, REPS1, RFXAP, RGS12, RHO, RIPPLY3, RNF220, RPL24, RPL27, RPL37, RPL39, RPL6, RPL7, RPL8, RPLP0, RPS13, RPS14, RPS18, RPS19, RPS20, RPS23, RPS27,
RPS27A, RPS29, RPS2P45, RPS3A, RPS4X, RPS6KA6, RPSA, RREB1, SARDH, SCAI, SCN7A, SDHD, SHMT1, SIRPB1, SLC25A30, SLC27A3, SLC2A11, SLC49A3, SLC4A5, SLC4A8, SLC5A4, SLCO1A2, SMIM14, SMIM2, SOX15,
SPACA1, SPATA31F2P, SPICE1, SPIN2A, SPP1, SSX7, STK3, STXBP5L, SUGP1, SUMO4, SYT12, TAAR5, TAS2R13, TAS2R7, TBC1D30, TEP1, TEX12, TFAP4, TFB1M, THAP9, THOC5, TLL1, TMEM212, TPT1P8, TRMT9B,
TRPC3, TRPC4, TRPM3, TRPM6, TSEN2, TSPY1, TUB, TUBGCP3, ULBP1, USH2A, VAC14, VAV3, VENTXP1, VHL, WNT2B, XCR1, XYLB, ZFP2, ZIC4, ZNF197, ZNF287, ZNF324B, ZNF41, ZNF484, ZNRF4

Down-regulated or lower (300):
PNPLA2, ARL4D, ZCWPW1, DOHH, UBASH3A, SBF1, ANKLE2, PDIA2, ABCF2, LILRB5, MMP20, POLG, FZD8, G6PC2, SIX5, UBAP2L, CDH15, ABCC8, TULP1, OR12D3, HS3ST3B1, NDUFAF5, NFATC1, LTB4R2, GPR137,
GRIN1, C2CD2L, GTF2E2, MRPL4, FAM182B, TBX4, PCDHA10, DYRK1B, FARSA, DCTN2, EEF1AKMT2, DDO, GPR132, SP140, WRNIP1, RUBCN, ZNF34, KIF25-AS1, NEU3, POU3F4, TUBA3C, CRELD1, H4C2, PPAN, SAFB,
SLC25A42, MYOD1, SP3P, PRDM11, ADGB, CEMP1, BOK, VPS45, RAPSN, MYO7B, KRI1, DICER1, CFL1, PDCD1, MPPED1, S100A5, MXD4, FCN2, PRKAR1B, MPHOSPH10, ACR, HGC6.3, CYP11B2, GLRA1, ADGRD2,
ZNF335, SRRT, CCDC40, TESPA1, SOCS5, ZSWIM8, FGF18, CABP2, TSC22D2, RGR, PRKN, PIN1, CNPY4, BUD31, EGF, MAPRE3, RGS6, RASSF9, SYT5, PNMA3, PRDM4, BAZ2A, LY6G6E, ADGRF1, MAN1A2,
CLSPN, TNPO2, GPR135, GUCY2F, PKD1, TRAF6, SAA3P, ZZEF1, NOP14-AS1, RGP1, ABCD2, SNX13, ZBTB1, PCNA, EPCAM, PRDM2, GPR32, GLI2, MRPS12, ASIC3, FLJ20712, MAP4K1, LINC00652, ZNF142, CMKLR1,
SLC18A3, CEND1, DNTTIP2, TSC22D3, UCP3, PSMD1, ZBTB7A, C2CD2, CAPN10, CLDN14, MYF5, HABP4, MTMR2, NOS3, SIRT4, CNGB1, JAK3, SLC13A2, COPS8, PDE1B, KLHL35, MBD1, HIF1A, PRX, SEMA3D,
NUP214, QTRT1, SLC12A4, DTX3, GJA5, VPS54, ZNF821, C6orf47, MAL, CUL9, BAIAP3, NUP50, C5, CD5L, ESS2, LOC100287483, H4C1, ADAMTS7, LRRC3, DGKQ, MED16, HCN4, MDM2, LOC100129648, IRGC,
HIC1, PSKH1, CCAR2, SNTG2, SLC26A1, OSBPL7, IQSEC3, B9D2, FBXW10B, MAPK8IP3, SSTR3, ESRRB, PITX3, AVPR2, PCSK6, EPO, HLA-DOA, CLEC4E, HTR7, OR3A2, H2AC16, PCYT1B, RNF8, ERAP1, SPEF1,
OR7E19P, EXOSC4, SMC2, SNRNP27, EXTL1, HCG26, BMP8A, MSI1, BLK, DOC2B, KRT32, HMHB1, NFKBIE, GRIK4, NDUFB6, RFX3, OTOF, GRIN2B, GRM1, BORCS6, KRT85, CCDC82, PCDHGA11, FSCN2, DFFB,
ZBP1, SCN2B, ZNF16, PIWIL2, MAPK8IP2, ATP2B3, CYP2A7P1, MPIG6B, ADH6, ANKRD53, KCNH4, GOLGA2P5, CYLD, FBXL8, GABRR1, RIPK2, PRPF38B, GPR173, NTN3, SGCA, PWP1, LOC440792, RAX, TBX2, TCP10L3,
TRMO, LOC400084, HTR7P1, SCN10A, ARHGAP1, CDK5R1, FNDC8, PSORS1C1, POFUT2, HOXD12, ZBTB5, DCAF13, KRT12, ABCA7, TUBA4B, NFKBIL1, LPAL2, ASB1, PPP1R2C, TEX261, MAPK11, ADAMTSL2, TXK, C1orf159, PLAAT2,
STAP2, RS1, H2BC11, EVI5, BCL2, F2RL3, CARD14, MYRF, CDH20, RNF41, INSL6, PAN2, LOC100093698, KLF12, INKA2, KLF17P1, GALR2, AGAP2, PFKFB2, CRACDL, GTPBP1, FOXJ1, ARHGEF15, IL36R, TONSL
